# BRD-K84935293

Organism: Homo sapiens
Source: Harmonizome dataset LINCS L1000 CMAP Chemical Perturbation Consensus Signatures
Set type: small molecule perturbation
Association: gene-small molecule associations by differential expression of gene following small molecule perturbation
Measurement: gene expression by L1000 assay

Increased expression (241):
TNFRSF11A, HKDC1, SHC3, PNMA2, DDRGK1, CCL1, RAB11FIP5, FNDC4, ITPKA, NTRK3, SLC52A2, NF2, ERC2, MAP2, ENTPD6, NPY, PTDSS2, SLC4A8, GLB1L2, GRK4, PPARD, PLEC, NOC4L, RGS6, PMEPA1,
P2RX2, IL9, DNAJB12, SULT2B1, ITPK1, COX5A, DBNDD1, UBAP2, LZTS3, AGFG1, TNFRSF12A, NR2E1, NECAB3, CATSPERZ, BZW2, NCF2, SORBS3, B3GNT4, ADGRE5, BOP1, PES1, DPYSL2, SYTL2, TECR, CSPG5,
CYP46A1, CRIP2, ABCC1, CRIP1, TXNRD2, CEBPA, BATF3, ZC3H3, PPY, PRKCA, CLEC16A, BTNL2, SPPL2B, ACTMAP, LINC01565, ADO, CPVL, MAP3K3, PYGB, DIO2, CLN3, FRAS1, CREB5, F2RL1, INAVA,
SFXN3, RASAL1, SLC8B1, SULT1C2, SMS, CSNK1D, MAZ, RUFY2, GPR32, REEP2, ALDH7A1, HTR1A, SPATA2L, ALOX15B, SCNN1B, SLC16A10, OSBPL7, ABCA4, FOXRED2, CRCP, ANKRD1, ACOT9, AIRE, FAM131B, GDPD3,
TAF4, TTLL12, DENND3, KCNQ3, MCAT, EXOSC4, FUT3, PDGFA, PRSS3, APRT, PANK2, AQP7, BEGAIN, GPRC5A, CORO7, AGO2, PIN1P1, CCK, HOXB13, GRIA3, RLBP1, IRF5, HPCAL1, ANXA3, DAPK1,
TRMT61A, MAK, TMEM164, GSTM2, AKAP3, TUFM, SLC67A1, TNIP1, SMPD2, IL22RA1, CRYBG1, RHOG, MYCNOS, ARSF, CLIC3, VDAC2, MAPKAPK3, TGFA, PHLDA2, GAS7, BCL2L1, GIPC1, IDH3G, GNA12, PRR34,
THOC5, AP5S1, SCN3B, LSR, KRT85, EDC3, IER3, HDHD3, SLC19A1, SLC22A8, GBX1, MOBP, GCNT3, LYL1, UTRN, PCDH8, SCRIB, EPS8L3, SPI1, SH3GL1, TMED3, SH3TC1, ZFP36L1, TMEM177, IL1R2,
FZD3, SPTBN2, HELLS, PEX10, CTNND2, PLA2G6, WDR62, CCDC6, MTG1, FGF6, FLNB, EFNA3, CRYGA, KLHL25, INKA2, RPGRIP1, FLVCR2, SMG7, PITX3, TRABD, IRAK1, RNF186, LORICRIN, WWTR1, CPA4,
HMGXB3, MVK, CACNG3, NOP14-AS1, ACP6, CRYBG3, AQP2, CLN6, LYZL6, EPCIP, IQSEC2, SIN3B, TGFB2, ZDHHC14, HDAC4, ADGRL3, RAB5IF, XPO6, EPM2A, GSTM1, DGAT1, NEDD9, FAM222B, SEPTIN10, MNT,
SH3GLB2, PRELP, CSGALNACT1, H1-3, PHLDA3, KIR2DL1, ZNF189, ALOX12, ENTREP2, SPOCK1, PCIF1, MAPT, OPLAH, SHH, SLC7A7, FOXC1

Decreased expression (229):
RBM6, COL15A1, KLKB1, UXT, SERPING1, MEST, MASP2, OTC, SLC4A1AP, MTO1, CD69, NRG1, SPARCL1, PIBF1, ADGRA2, ADH1A, KCNH2, RASIP1, SLCO1B1, COL1A2, HGF, LSM1, ZNF695, COL3A1, SCGB2A1,
CD248, HTR2C, CYP2C8, NR1H3, BRD2, CXCL9, SLC22A1, TXLNA, BAAT, F2RL3, TERF2IP, MSL2, CYTIP, RHCE, SLC35B1, HAO1, CFHR2, TP53BP2, TFR2, NAA11, NMRK1, AKR1C4, ZNF154, GNA11, DHX16,
NMBR, ARHGAP25, BCCIP, AMT, ITIH4, POU2AF1, RBM5, ERLIN2, C8A, RPL36AL, COL6A3, ABT1, ARL2BP, SEC62, SLC10A1, F13B, OSBPL11, TENT5C, GYS2, SPP2, BTG1, KDM8, PIK3R4, PLPBP, SERPINF1,
SENP6, PDIA4, GTF2H4, MED17, CNGA1, GOT2, EML2, SERPINH1, KCNJ14, SNAI2, EIF2B1, RFC4, ACSM5, GYPC, CYP2E1, C2, FMO3, RPAP3, NASP, PLSCR1, RWDD3, ATP2C1, BTN2A1, CCS, MYLIP,
TAF12, GAS6, LUM, UIMC1, SCGB1D2, BAG4, KCNJ2, C8B, TSC22D1, CYP3A4, ABCB11, PSMD9, AIP, RSRC2, SLC20A2, PIGK, ITM2C, MED1, NDN, DSP, BBS9, JCHAIN, COL6A1, LTB, LAX1,
FADD, MRPL44, SERPINB10, CDH1, ADRA1D, EXT2, DPF2, SKAP1, CYP2C9, TMEM204, GOLIM4, PRKAB1, CYP4A11, CYP7A1, APOBEC3B, BTN2A2, KIT, CCR5, GPR18, CYP1A2, TMEM120B, EXOC2, DDR2, C6, RCAN2,
CERT1, SRSF4, ERLIN1, CST7, TGDS, SLC2A3, COPS4, HTATSF1, DLG1, EHHADH, DERL2, GDNF, SELL, PSMD3, BPGM, BHMT2, PTPN22, KRT24, DCTN6, PTGFR, AZF1, ZCCHC8, ANO1, MYLK, THAP9-AS1,
MXRA5, TTN, DEPDC1, GTF2E2, G6PC1, IFT20, RPL3, HMGB2, NOL11, USP47, SNTB1, ADCYAP1, PLAA, NUPR1, TNPO3, TAT, DDHD2, GOLGA5, RPS20, YES1, MAPK9, OARD1, ZNF175, KIFC1, PTTG3P,
PTPRCAP, HPR, GYPE, CEP104, NDC80, OSBP, ERCC5, ANKS1A, GSTK1, SLC25A21, CALCA, RTP4, NEK1, MYCBP, FCHSD2, SSB, ZFP36L2, GSTA1, GMCL1, CRKL, NMT1, ZNF274, BUB1B, DHX38, KIF5B,
FANCG, FGA, PRSS53, PCDHGB6
